Down-regulated Insoluble Proteins In Cerebral Cortex Of 12 Wk R6/2 Mice PXD004973
Homo sapiens, Enrichr library HDSigDB Human 2021

Set type: gene signatures collected for Huntington's disease research
Resource: https://www.hdinhd.org/

Genes (989):
PLBD2, ORC5, NOC4L, CZIB, ULK2, FLAD1, PNO1, ACTR8, AP5Z1, MZT2B, CDC50A, NRIP3, MED23, PLA2G15, GPRC5B, PHAX, DERL1, LRRC40, CYTH1, TPPP3, MZT2A, UAP1L1, GNAL, SEC61A2, DYRK1B,
TMEM14EP, ARHGAP21, KRTAP15-1, GTF3C3, ANGEL2, PDCD7, PRKCB, PIP4K2A, PEX6, COCH, SERPINB3, TOP3B, SPRYD7, AHCYL2, PDPK1, SEZ6L2, NT5C3A, SLC7A11, PDPK2P, TBCB, ALG10B, ASCC1, SAR1A, SQOR, UQCRQ,
SLC7A14, INTS6, BFAR, HIBCH, LMOD1, ALDH1L2, DUSP10, ADAM11, PIN4, RAB4B, BAG3, AKAP8L, APMAP, PAQR4, GPT2, BPNT1, CBLN3, RASAL1, THOC1, F8A1, EIF3M, ACSBG1, GBE1, TOPORS, EHD1,
GPR88, AP3M1, CCNL2, PGP, CYP2J2, EARS2, CERS1, RAB26, ATP13A1, ALG12, TIMM23B, KEAP1, SPP2, SNX19, PIN1, CYP2D7, TFG, EIF3I, DSTN, DNAJB4, TRO, EBF2, DPP3, TSC1, TOMM6,
MRTO4, NAPA, SUMO3, UBL7, CWC25, MTMR2, DPP7, HINT2, HDDC3, VAV3, PARVA, PANX2, SEPTIN8, PDCD6IP, PPP1R17, DNAJC7, EIF3F, GPN2, UBE3B, GJC3, FASTKD4, ZNF830, MOB4, NUBP2, STX6,
DNAJA2, PPWD1, RAPGEF5, GSTT1, PRPF4, MRC2, TENM3, TAB3, LANCL3, SNX33, GKAP1, ANKRD26, EEFSEC, CORO7, CAMK1, INTS5, CYB5B, SELENBP1, DNAJA3, PPP6C, NUDT16, PDIA6, TRIM32, SYMPK, NUFIP1,
AFAP1L2, SMG8, STUB1, MTPAP, TUBGCP4, BICD1, RHOT1, SLIT3, PLP2, DACH1, EML3, UTP3, SMARCB1, PANK2, ELMO1, SEMA7A, ARRB2, CNN2, CTSZ, TUBA8, TYK2, CLN8, GOLGA7, VPS29, CFAP410,
TBC1D23, CEP78, BOLA2, SLC25A11, TMEM120A, SLC6A5, SH3BGRL, PSMA5, RAB27B, GNS, RAB3B, EPS8L2, TARS2, MRPS9, PHF10, PPP1R2B, HTRA2, SBK1, NASP, NOVA1, CASP8AP2, GRIA4, CTC1, RETREG2, LTV1,
SPNS1, DYRK1A, DDAH2, DACH2, FASTKD2, MCCC1, EXD2, NOSTRIN, MVB12A, P2RY12, GPCPD1, SELENOI, RPF2, XXYLT1, DCBLD2, RNF121, FAM114A2, ACVR1B, TCEAL1, KCNIP3, CLIC4, DCTN5, GRAMD1A, DCAF8, EGFLAM,
CNTN4, RAB34, THNSL1, DENND2B, DIPK1B, PTRH2, RB1CC1, H2BC13, ACADSB, SLC43A2, LGI2, IPO13, ELFN1, CAMSAP2, RPS6KA2, MRPL3, EED, SYT6, JMJD6, SLC35B2, PIGB, NDUFB10, MRPL11, CBLN1, PEX14,
SLC25A44, ARSK, MRPL28, PLXNC1, MED31, PDF, AMOT, JAK2, MGST3, NDUFA7, ACTN2, MYO9B, ARPC5L, PRODH, AAR2, PPM1D, MAT2B, GPAA1, CDYL2, CELSR2, CEP57, LRRC41, MED16, TMEM143, HSPA12B,
HECTD1, ZFPM2, CLCN2, CMTM5, ACSS1, INTS13, ZBTB18, RAB13, GTF2E2, ORMDL1, RANBP6, SYT10, APEH, CACNA1G, EXOSC9, RWDD4, STK32A, FAM241B, ACAD11, RBFOX1, ACOT9, NAPRT, PRKD1, ATP6V1B1, ALDH18A1,
SH3BP4, CPSF4, RGMA, TUT1, PPTC7, MBD3, SP9, MARCHF7, RHBDD1, NOL7, CAND2, GTPBP8, OGA, ALDH1B1, CAMK1D, STARD3NL, FKBP3, SF3B3, RBFOX2, EIF4G3, CMC2, PRR14, GAREM1, CTDSPL2, RASGRP1,
CHD9, HSPA14, GNPDA1, CSNK1G2, H2BC5, PRKRA, GGNBP2, AASS, MLF1, ANKS1B, NUP155, INTS7, PLPPR2, MSL3, IARS2, SOWAHA, SORBS3, UBE4B, SNRNP40, NOS1AP, DMRT1, TTC9B, ACAA1, TXNL1, UQCRB,
EIF3G, L2HGDH, LGI4, MED19, RNF126, RAB21, PCNX3, LDB3, NCBP2L, THEM4, PARN, NDUFB8, EMC6, ERLIN1, ATP5PD, CMIP, TSFM, NAXE, MED12L, PARD3B, PDK4, TTC8, KRT17, TMEM14DP, NEK7,
DPY30, ARFGAP3, EXOC4, SMARCD2, GPHRB, FADS6, ECSIT, PLLP, RMDN1, PHF1, RTCA, SP110, SEC22A, PTGES2, PGM3, IRGQ, IGSF21, STK31, NUDT3, MTM1, HYOU1, ETNPPL, STEAP2, USE1, SLC25A32,
HNRNPF, LGALS8, TNKS, FKBP11, CYB5R1, FBXL3, MBD2, GBF1, STX18, SEC61B, FKBP15, PLPBP, TXNDC17, SAE1, GOLPH3, TAF8, TENM2, PHC3, COPS8, UBE2R2, KRT33A, MAP1A, IST1, ESD, RNASE4,
PLCD3, PLPP7, FADS3, PROZ, SGPP1, PSMB3, TRAPPC12, ANO10, LSM4, GARS1, KYAT3, LGALSL, KNOP1, ME2, ARPP21, DNPEP, EHHADH, UTP6, PCCB, OSCP1, MPDU1, TCP11L1, SERPINB9, C1QBP, LCP1,
FBXO7, BTBD17, TOMM7, TIMM17B, ZEB2, RAB43, SLC12A9, GLG1, AGO3, AKAP12, PSMA6, MVP, LRWD1, PREP, SMTN, ASH1L, ZC3H8, HACD2, FIP1L1, NAE1, TOR1A, FRMD8, CBX8, PRMT3, PABPN1,
ANAPC7, GAB4, PGLS, CHPT1, PCMTD2, COMMD10, MLIP, ZYX, NPC2, GTF3C4, SLC7A5, SPCS1, UPF1, YIPF4, MBNL1, MAPK8IP1, RRAGC, MTA1, KLHL22, RCOR1, CISD2, PSMA7, GPC1, MAD1L1, MAGED2,
EXOG, IQGAP1, GDPD1, SIK3, NOL4, ZCCHC17, SAMHD1, TRAM1L1, SV2C, IPO8, SLC25A14, TMEM126B, MON1A, PDCD11, ZFYVE21, ERC1, DHX36, MOBP, SIPA1L3, SPRY2, SETD1B, CLPX, G6PC3, OSBPL11, HNRNPDL,
DCPS, DCXR, WDR6, CRTC1, SLC12A6, WDR3, COPS7A, CPQ, MAPK8, SSR4, F8A2, NAXD, CMTM3, NECAB2, CHRM3, RAB9A, LRSAM1, ZDHHC13, RBM39, RASGRP2, PLPP6, GRIA3, PFKP, SPARC, POLR1G,
BCL11A, ATIC, EBF3, NAF1, PTMS, SLC12A7, NFS1, MECR, IGBP1C, ATP6V1F, FMC1, TM9SF4, AQR, PRKAR1A, COQ8A, TP53BP2, GLRX3, TMPO, SNX5, PSMD13, TIMM23, FIBP, UVRAG, USP3, PHF20,
ASPH, NDUFAF3, NDUFB9, MRPL15, DCAF1, TMEM198, GPHRA, SNX1, USP21, TWF2, PRPF40A, RIF1, RAB30, TMEM14B, PEX2, KRT84, NAMPT, THUMPD1, TXNDC9, DNAI1, MFN1, MRPL14, CHN1, AIFM1, TBL2,
ECI2, ARMCX1, PSMA1, WDR46, PRKD3, MOGS, MAPK10, TPM3, TAGLN2, MCCC2, COPG1, TTLL12, RANBP17, RELN, CNN3, DNAJB1, PUS7, RBMX, PFN3, KLC4, JADE3, GPATCH4, FXYD1, NME3, SCAMP4,
DGAT1, COQ3, STRIP2, LYSMD1, RNF14, ABCB9, VRK1, STRAP, F8A3, EPHX1, FADS1, CYP2D6, GLO1, DDX39A, TMED10, PLXDC2, EIF4H, SH3RF2, NCKAP1L, LMTK1, RPS9, GNPDA2, EDF1, GAB2, PDPR,
PDE1C, PSMA4, DYSF, ORMDL3, VSIG8, DNAJC9, FOXO1, SNX4, PTPN4, TNPO1, SPAST, MRPL37, TP53RK, SLC25A13, ARPC1B, SLC25A46, ACAT2, ACTL6A, CCDC86, ETHE1, SH3RF3, NUP188, MMEL1, PPP1R2P1, TENM1,
PIKFYVE, SEPTIN3, MTMR1, SESTD1, ACTR5, MYLK, NOS1, AIG1, SEC13, GYG1, DCP2, RPH3A, GRB14, TNPO2, TRIM34, GPSM2, ABCB10, IPO4, CELF2, FRMD8P1, FBXL15, PRCP, COG1, EMC1, RNF113A,
APBB1, ADAM23, HEATR3, WDR45B, NACC2, ERC2, PSMA8, FMC1-LUC7L2, OXNAD1, DPP6, XPO4, HDAC6, SFR1, TMEM135, TSPYL4, FAM110A, RPS6KA4, CPPED1, ERP44, HAPLN1, CBLN2, CNIH4, AGPAT5, LEMD3, NOP9,
STK11, MSANTD4, RBM22, PDZD4, VPS52, MRPL1, RIOK3, ORMDL2, EPB41L1, MACIR, GTPBP10, ACAD9, AVEN, EBF1, ANK2, TMSB10, MMGT1, TTF1, ME3, NGLY1, GUF1, ERI3, RPAP1, AKT3, TMEFF2,
GPR37, CCDC167, RABL3, ARL3, NAPG, NAGA, PDLIM5, ZNF281, OMP, GLRX, LAMTOR2, GNPNAT1, BOLA2B, HDAC9, PFDN5, MRPS33, PSMG3, CNDP2, RPRD1B, NUDT12, VWA7, CIZ1, ATP6V1G1, SLC22A4, ATP1A4,
TIMCC, PDLIM7, MRPL20, LRCH3, SNAPC1, GGH, CDH20, SNU13, SCN8A, ELP2, AK2, FBXO3, IRF2BP1, PPIL3, KCNT1, NRF1, ABCF3, PLGRKT, ALDH9A1, PARS2, TMEM266, ATP6V1G2, CRTC2, PLSCR1, SERPINB1,
NSDHL, IFT122, ATR, CLCN1, TMEM14C, ACSL4, MRPL45, PDK2, ELOVL7, SSR3, SHISA4, CDH13, TSN, SLC25A15, CPSF3, GAB1, CLYBL, DIS3L2, OSGEP, RAB3A, ALG5, ELP4, PIP4P1, PTBP3, ATMIN,
RSRC1, CAVIN2, PI4KB, MYG1, PPP1R14C, NUP210, SHKBP1, PHLDA3, MLLT1, MT-CO3, RGS6, TUBB6, RPL7L1, GALK1, METAP1, INPP5E, KRT23, H1-5, NCEH1, ATP2B2, ARFGAP1, MTMR7, EPM2AIP1, DMAP1, EMC7,
WDFY3, B4GAT1, NDFIP2, SLC26A6, SLC30A6, DUSP28, TIMMDC1, ALG10, PAICS, SERPINB4, CNOT9, FRS2, TBK1, UBXN1, HSPBP1, AK3, SPCS3, SUCLG2, SUMO2, PCCA, RBM7, PPP1R13B, XPO6, GIPC1, SLC35D1,
PATJ, EHD2, PREB, RTN1, SNTB2, SPACA9, MTMR9, SLC25A20, PKN2, CHMP7, HACL2, LAMTOR1, ZNF706, NUP160, GLTP, DAP3, GIGYF1, VPS33A, BCAM, SAR1B, DCTN2, NMNAT1, CEP68, GOLGA1, CHORDC1,
CARS1, TOMM20, VAPA, SYNJ2, GSTZ1, ACSS2, CDYL, CBR3, DBR1, KLF13, PPP1R2, MECOM, KRT75, ALS2, RUSC1, ACP1, MAGI2, ATL3, UNK, GRPEL1, TSLIG3A, ZCCHC8, ATG101, GPR37L1, MARF1,
SPHK2, TMEM38B, TSNAX, KIF1B, SUGT1, RMC1, ANAPC5, EIF4E2, CSTF2T, GLOD4, GABBR1, MANBA, NCBP2, CLVS1, MRPS2, TRIM33, TGS1, UQCC1, EHMT2, RPUSD4, HDAC5, NOL4L, URB1, NAT14, LRCH4,
KANK3, PPP6R3, GDA, PLEKHH3, CLCN3, XPOT, CDC16, DNAAF9, ELF2, SERINC1, RSL24D1, VPS4A, NOL6, DENND6B, DIMT1, TASOR, MSRA, PNKP, TPRG1L, PRKAR1B, BRI3BP, EXOC6, RNF112, MAPK8IP2, EXOSC2,
MEPE, STX5, RPS21, DDO, NCK1, HYLS1, IGBP1, CLIC1, FCSK, AGFG2, RPS27L, RABGGTA, TRPC4AP, UBA2
